Organism: Homo sapiens
Source: Harmonizome dataset Tahoe Therapeutics Tahoe 100M Perturbation Atlas
Set type: drug perturbation
Association: gene-drug perturbation associations by differential expression of gene following drug perturbation
Measurement: gene expression by RNA-seq

Increased expression (100):
SEMA3A HSP90AA1 NLGN1 HMGA2 ERC1 SCD DST YAP1 RAB7A PCDH7 NEBL ITGB1 UAP1 HIVEP2 PDE4D RTN4 ANKRD12 ACTG1 NHSL1 OLR1 ASPH IMMP2L MARCHF4 ZSWIM6 PDGFC
AGAP1 CELF2 DPYD GSK3B RASAL2 CMIP USP34 LDHA HERC4 SEMA3C JMJD1C BRD2 SMURF2 DCBLD2 EHBP1 ERBB4 MKI67 RERE TMEM41B PITPNC1 ANXA1 CCSER1 DOCK1 EIF4G1 ANKRD11
SERPINB2 SLC2A3 DTNA SMYD3 ARID1B EEF1A1 HSP90AB1 ANKS1B HNRNPU CSNK1A1 EIF4G3 ERO1A MACF1 ANKRD17 EGR1 MSRB3 RABGAP1L SPATS2 INTS6 PRDX1 NUP98 DNAJC5 PCBP2 ZEB1 AKAP12
SIPA1L1 TAS2R14 SRRM2 ANKRD28 ADIPOR2 BABAM2 TENM3 XPOT KRR1 NRXN3 KDM2A RPS3 PRKCE NECTIN3 KMT2D BNIP3L NPC1 R3HDM2 TRA2B LPP HNRNPA1 EXOC6B GSE1 MYPN DDX5

Decreased expression (100):
HSPA5, GAPDH, H1-0, MYL12B, VIM, RPLP1, RPS27A, TPT1, DKK1, HMGA1, ARL6IP1, RPL12, IFIH1, RPS6, AREG, CLDN1, FTL, CXADR, KDM3A, RPS24, HSPB1, HSP90B1, RPL35A, YBX1, RPS16,
RPL19, PCNP, ZNF217, MARCHF6, NPEPPS, RPL34, HNRNPA2B1, RPL32, OGA, HMGB1, STARD4, S100A6, AHNAK, RAD21, RPLP0, CANX, RPL38, PDK4, TMEM123, NUCKS1, PJA2, TMSB10, MYL12A, NIPSNAP2, SPTSSA,
FBXO11, SLC25A36, RPL36A, SLC38A1, MGAT4C, CD2AP, RPL27A, LMO7, STAG2, RPL6, RPL8, PTMA, RPS19, KLHL24, MDM2, COPB2, TRA2A, CSE1L, TAF1D, TOP2A, RPS5, SPAG9, NCOR1, CUBN, ERRFI1,
NEMF, HMGB2, RAB1A, NPM1, AP3S1, SF3B2, THOC1, CCT8, MON2, PARK7, ARFGEF2, SRP72, LCORL, SLC38A2, NEK7, SCAF11, RPL37, SETD5, ITFG1, DNM1L, LMAN1, GARS1, HBP1, MTHFD2, ATP1B3

Gene set: PF-06260933_A-427
PF-06260933 perturbation in A-427 cell line (Tahoe Therapeutics)
